# Anastrozole_A-172

Organism: Homo sapiens
Source: Harmonizome dataset Tahoe Therapeutics Tahoe 100M Perturbation Atlas
Set type: drug perturbation
Association: gene-drug perturbation associations by differential expression of gene following drug perturbation
Measurement: gene expression by RNA-seq

Anastrozole perturbation in A-172 cell line (Tahoe Therapeutics)

Increased expression (100):
MYH9, HSP90B1, HSP90AB1, AKAP12, AHNAK, HSPA5, TMSB4X, HNRNPA2B1, CALR, TPM3, CENPF, DSPP, NFE2L1, ASPH, HDAC9, PPP1R15A, EIF1, SPTBN1, FLNA, PALM2AKAP2, CALM2, MSN, PRSS23, DST, PLEC,
ABL2, AHNAK2, HSP90AA1, FSTL1, PLOD2, PRRC2C, SPTAN1, RPS2, ANKRD11, SET, ENO1, APP, SRRM2, PABPC1, HSPD1, LOC112694756, EEF2, PKM, RPS3, B2M, MYL6, HNRNPH1, YWHAE, MT2A, NAP1L1,
RPL37A, RPL23, RPS12, SON, ANXA1, RPL26, CAVIN1, TPI1, EZR, DNAJC5, LAMC1, ARL6IP1, BNIP3, MPRIP, SQSTM1, RND3, EIF3A, HNRNPA1, YWHAZ, RPL35, MDM2, SEPTIN7, SMC1A, IFIT1, TOP2A,
YWHAG, MAP4K4, RRBP1, CANX, STAT1, NUMA1, RPS6, SMC4, FAT1, EGFR, SPDL1, SEPTIN9, GOLGB1, RACK1, NCOR2, HSPA8, MKI67, HMGB2, IFIT2, RPS8, RAD23B, IGFN1, RAD21, CALM1, EXT1

Decreased expression (100):
- GAPDH (glyceraldehyde-3-phosphate dehydrogenase)
- SPARC (secreted protein acidic and cysteine rich)
- IGFBP3 (insulin like growth factor binding protein 3)
- SERPINE1 (serpin family E member 1)
- DLG1 (discs large MAGUK scaffold protein 1)
- NDRG1 (N-myc downstream regulated 1)
- COL1A2 (collagen type I alpha 2 chain)
- LOX (lysyl oxidase)
- ABI3BP (ABI family member 3 binding protein)
- FBN1 (fibrillin 1)
- LOXL2 (lysyl oxidase like 2)
- VIM (vimentin)
- ZFP36L1 (ZFP36 like 1 zinc finger CCCH-type)
- CD99 (CD99 molecule (Xg blood group))
- FNDC3B (fibronectin type III domain containing 3B)
- AUTS2 (activator of transcription and developmental regulator AUTS2)
- ADAMTS6 (ADAM metallopeptidase with thrombospondin type 1 motif 6)
- SERPINE2 (serpin family E member 2)
- SUCNR1 (succinate receptor 1)
- PLAT (plasminogen activator, tissue type)
- SCD (stearoyl-CoA desaturase)
- ZBTB20 (zinc finger and BTB domain containing 20)
- NAV1 (neuron navigator 1)
- UBC (ubiquitin C)
- S100A6 (S100 calcium binding protein A6)
- PODXL (podocalyxin like)
- AKT3 (AKT serine/threonine kinase 3)
- KCNMA1 (potassium calcium-activated channel subfamily M alpha 1)
- ELL2 (elongation factor for RNA polymerase II 2)
- TIMP2 (TIMP metallopeptidase inhibitor 2)
- SBF2 (SET binding factor 2)
- DHRSX (dehydrogenase/reductase X-linked)
- MSI2 (musashi RNA binding protein 2)
- SLC5A3 (solute carrier family 5 member 3)
- GPC6 (glypican 6)
- SEMA5A (semaphorin 5A)
- HSPB1 (heat shock protein family B (small) member 1)
- MEIS2 (Meis homeobox 2)
- HLA-B (major histocompatibility complex, class I, B)
- RTN4 (reticulon 4)
- P4HA1 (prolyl 4-hydroxylase subunit alpha 1)
- SLC25A37 (solute carrier family 25 member 37)
- TAGLN2 (transgelin 2)
- MARCKS (myristoylated alanine rich protein kinase C substrate)
- CACNA2D3 (calcium voltage-gated channel auxiliary subunit alpha2delta 3)
- SOD2 (superoxide dismutase 2)
- HLA-C (major histocompatibility complex, class I, C)
- S100A10 (S100 calcium binding protein A10)
- USP34 (ubiquitin specific peptidase 34)
- MYADM (myeloid associated differentiation marker)
- TFPI (tissue factor pathway inhibitor)
- MX2 (MX dynamin like GTPase 2)
- COL8A1 (collagen type VIII alpha 1 chain)
- MAP4 (microtubule associated protein 4)
- ANXA2 (annexin A2)
- COL6A1 (collagen type VI alpha 1 chain)
- SP3 (Sp3 transcription factor)
- COL5A2 (collagen type V alpha 2 chain)
- POTEF (POTE ankyrin domain family member F)
- SSBP2 (single stranded DNA binding protein 2)
- SDK1 (sidekick cell adhesion molecule 1)
- RAB1A (RAB1A, member RAS oncogene family)
- DIRAS3 (DIRAS family GTPase 3)
- SETD5 (SET domain containing 5)
- DPYSL3 (dihydropyrimidinase like 3)
- ESYT2 (extended synaptotagmin 2)
- ATP13A3 (ATPase 13A3)
- COL3A1 (collagen type III alpha 1 chain)
- MAP3K2 (mitogen-activated protein kinase kinase kinase 2)
- BSG (basigin (Ok blood group))
- VDAC1 (voltage dependent anion channel 1)
- PXDN (peroxidasin)
- DKK1 (dickkopf Wnt signaling pathway inhibitor 1)
- FTL (ferritin light chain)
- CTSB (cathepsin B)
- FN1 (fibronectin 1)
- SH3BP5 (SH3 domain binding protein 5)
- WDFY1 (WD repeat and FYVE domain containing 1)
- KRT81 (keratin 81)
- ADAM9 (ADAM metallopeptidase domain 9)
- HELZ (helicase with zinc finger)
- MRPS6 (mitochondrial ribosomal protein S6)
- HIP1 (huntingtin interacting protein 1)
- NPEPPS (aminopeptidase puromycin sensitive)
- SLC38A1 (solute carrier family 38 member 1)
- RUNX1 (RUNX family transcription factor 1)
- PFN1 (profilin 1)
- ERO1A (endoplasmic reticulum oxidoreductase 1 alpha)
- CUX1 (cut like homeobox 1)
- PRKD3 (protein kinase D3)
- TAPBP (TAP binding protein)
- IFITM1 (interferon induced transmembrane protein 1)
- RAB7A (RAB7A, member RAS oncogene family)
- CYB5R3 (cytochrome b5 reductase 3)
- ANKRD10 (ankyrin repeat domain 10)
- TMEM165 (transmembrane protein 165)
- BIRC6 (baculoviral IAP repeat containing 6)
- COL1A1 (collagen type I alpha 1 chain)
- TENT5A (terminal nucleotidyltransferase 5A)
- GLS2 (glutaminase 2)
